CPC006 SW620 6H-bms-536924-11.1
Homo sapiens, Enrichr library LINCS L1000 Chem Pert

Set type: genes differentially expressed after treatment with a drug or compound
Resource: https://clue.io/

Up-regulated or higher (54):
- OXA1L (OXA1L mitochondrial inner membrane insertase)
- NPY6RP (neuropeptide Y receptor Y6, pseudogene)
- NUP62 (nucleoporin 62)
- MRPS16 (mitochondrial ribosomal protein S16)
- PTBP2 (polypyrimidine tract binding protein 2)
- EBP (EBP cholestenol delta-isomerase)
- EDEM1 (ER degradation enhancing alpha-mannosidase like protein 1)
- FAM30A (family with sequence similarity 30 member A)
- KRIT1 (KRIT1 ankyrin repeat containing)
- SNCA (synuclein alpha)
- WWOX (WW domain containing oxidoreductase)
- LDLRAP1 (low density lipoprotein receptor adaptor protein 1)
- COPS7B (COP9 signalosome subunit 7B)
- DDB2 (damage specific DNA binding protein 2)
- ALDH18A1 (aldehyde dehydrogenase 18 family member A1)
- CRCT1 (cysteine rich C-terminal 1)
- ABI2 (abl interactor 2)
- ABR (ABR activator of RhoGEF and GTPase)
- PKP3 (plakophilin 3)
- NR3C1 (nuclear receptor subfamily 3 group C member 1)
- POU4F2 (POU class 4 homeobox 2)
- CCHCR1 (coiled-coil alpha-helical rod protein 1)
- PTPN22 (protein tyrosine phosphatase non-receptor type 22)
- CYP2E1 (cytochrome P450 family 2 subfamily E member 1)
- HMOX1 (heme oxygenase 1)
- NRP1 (neuropilin 1)
- DYNC2LI1 (dynein cytoplasmic 2 light intermediate chain 1)
- PPFIBP2 (PPFIB scaffold protein 2)
- DCAF15 (DDB1 and CUL4 associated factor 15)
- PRKCI (protein kinase C iota)
- AKR1C3 (aldo-keto reductase family 1 member C3)
- CRYGC (crystallin gamma C)
- LHCGR (luteinizing hormone/choriogonadotropin receptor)
- CCKAR (cholecystokinin A receptor)
- CRYGB (crystallin gamma B)
- RFPL2 (ret finger protein like 2)
- B9D2 (B9 domain containing 2)
- GAR1 (GAR1 ribonucleoprotein)
- DUSP3 (dual specificity phosphatase 3)
- KRT31 (keratin 31)
- L1CAM (L1 cell adhesion molecule)
- PIN1 (peptidylprolyl cis/trans isomerase, NIMA-interacting 1)
- CMAS (cytidine monophosphate N-acetylneuraminic acid synthetase)
- CRBN (cereblon)
- AK5 (adenylate kinase 5)
- DNM2 (dynamin 2)
- ZNF451 (zinc finger protein 451)
- ASRGL1 (asparaginase and isoaspartyl peptidase 1)
- DCLK1 (doublecortin like kinase 1)
- IL22RA1 (interleukin 22 receptor subunit alpha 1)
- AKAP9 (A-kinase anchoring protein 9)
- PPIA (peptidylprolyl isomerase A)
- ATN1 (atrophin 1)
- ELK1 (ETS transcription factor ELK1)

Down-regulated or lower (67):
- INTS15 (integrator complex subunit 15)
- ZWINT (ZW10 interacting kinetochore protein)
- NPRL2 (NPR2 like, GATOR1 complex subunit)
- DTNB (dystrobrevin beta)
- TNIP1 (TNFAIP3 interacting protein 1)
- NALF1 (NALCN channel auxiliary factor 1)
- TCEA2 (transcription elongation factor A2)
- COL4A3 (collagen type IV alpha 3 chain)
- ADAMTS7 (ADAM metallopeptidase with thrombospondin type 1 motif 7)
- CIZ1 (CDKN1A interacting zinc finger protein 1)
- CAAP1 (caspase activity and apoptosis inhibitor 1)
- ABHD2 (abhydrolase domain containing 2, acylglycerol lipase)
- SPAG7 (sperm associated antigen 7)
- GPR137 (G protein-coupled receptor 137)
- CDC42EP4 (CDC42 effector protein 4)
- CHMP1B (charged multivesicular body protein 1B)
- SPDL1 (spindle apparatus coiled-coil protein 1)
- DLG3 (discs large MAGUK scaffold protein 3)
- ICMT (isoprenylcysteine carboxyl methyltransferase)
- CARMIL1 (capping protein regulator and myosin 1 linker 1)
- CHP2 (calcineurin like EF-hand protein 2)
- ASAP3 (ArfGAP with SH3 domain, ankyrin repeat and PH domain 3)
- HAGH (hydroxyacylglutathione hydrolase)
- ZNHIT2 (zinc finger HIT-type containing 2)
- CTBS (chitobiase)
- CD52 (CD52 molecule)
- CNOT7 (CCR4-NOT transcription complex subunit 7)
- HDAC6 (histone deacetylase 6)
- ZNF10 (zinc finger protein 10)
- BUB1 (BUB1 mitotic checkpoint serine/threonine kinase)
- BRD3 (bromodomain containing 3)
- GM2A (ganglioside GM2 activator)
- CGRRF1 (cell growth regulator with ring finger domain 1)
- SPTAN1 (spectrin alpha, non-erythrocytic 1)
- FEZ2 (fasciculation and elongation protein zeta 2)
- ADRB3 (adrenoceptor beta 3)
- CA4 (carbonic anhydrase 4)
- JPT2 (Jupiter microtubule associated homolog 2)
- CDKN1C (cyclin dependent kinase inhibitor 1C)
- SH3BP5 (SH3 domain binding protein 5)
- CDC40 (cell division cycle 40)
- ASIC2 (acid sensing ion channel subunit 2)
- HLA-DMA (major histocompatibility complex, class II, DM alpha)
- CACNG4 (calcium voltage-gated channel auxiliary subunit gamma 4)
- ZXDB (zinc finger X-linked duplicated B)
- LINC01565 (long independently transcribed non-coding RNA 1565)
- CLTA (clathrin light chain A)
- FGF5 (fibroblast growth factor 5)
- EIF2B3 (eukaryotic translation initiation factor 2B subunit gamma)
- DPYSL3 (dihydropyrimidinase like 3)
- RUVBL1 (RuvB like AAA ATPase 1)
- KLHL21 (kelch like family member 21)
- ZNF783 (zinc finger protein 783)
- AK2 (adenylate kinase 2)
- AQP7 (aquaporin 7)
- DCAF6 (DDB1 and CUL4 associated factor 6)
- FAM149B1 (family with sequence similarity 149 member B1)
- IKBKB (inhibitor of nuclear factor kappa B kinase subunit beta)
- CDH10 (cadherin 10)
- GNAS (GNAS complex locus)
- PSMG1 (proteasome assembly chaperone 1)
- MBNL1 (muscleblind like splicing regulator 1)
- BCR (BCR activator of RhoGEF and GTPase)
- GATA3 (GATA binding protein 3)
- FAM13A (family with sequence similarity 13 member A)
- CALU (calumenin)
- ALOX5AP (arachidonate 5-lipoxygenase activating protein)
